# bleomycin DB00290 human GSE3598 sample 3588

Organism: Homo sapiens
Source: Enrichr library Drug Perturbations from GEO
Set type: genes differentially expressed after treatment with a drug or compound
Resource: http://www.ncbi.nlm.nih.gov/geo/

Up-regulated or higher (288):
ABCC9, ACE2, ADAM21, ADAMTS12, ADAMTS7, ADGRD1, ADGRL4, ADORA2B, AGPAT4, ANKRD49, ANO1, AOPEP, APOC1, AR, ARID1B, ATP7B, ATXN7L1, BBC3, BPIFA1, BTG2-DT, C14orf132, C20orf204, CABYR, CACNA2D2, CACNG1,
CADM3-AS1, CALB1, CAPN10-DT, CASP16P, CAST, CBLIF, CCDC3, CD160, CD40LG, CD9, CDC42-IT1, CHCHD5, CHGA, CHP1, CLEC4M, COX20, CPM, CPS1, CREB3L1, CREG1, CRISP2, CRMP1, CSDC2, CSDE1, CSN2,
CTRC, CTRL, CWH43, CYRIA, DCLK2, DDX25, DGCR12, DHX16, DNM3OS, DSCR8, DYNC1I1, EDDM3A, EFHC2, EFNB3, EGR4, EME2, ENY2, EPB42, ERC1, ETNK2, EXD3, FGF21, FGF9, FKBP6, FOLH1,
FRY-AS1, GABRA4, GABRA6, GALNT18, GALNT8, GCKR, GFAP, GKN1, GPR88, GPT, GRB10, GRID2, GRIK5, GRK1, GRTP1, GTF2E2, GTF2IRD2B, GZMA, GZMK, H2AC13, HACL2, HAL, HBB, HBZ, HDAC2,
HEYL, HIC1, HIGD1B, HIP1, HOXA11, HSD17B3, IGF1, IL13, IL17RD, IL26, IL3, IRF2, ITGA5, KCNA6, KCNH4, KCNIP3, KCNJ5, KCNK7, KCNQ1OT1, KCNS3, KIF26A, KRT27, LAMTOR3, LBH, LEF1,
LINC00115, LINC00662, LINC00939, LINC01181, LINC01361, LINC01618, LINC02249, LINC02877, LOC100132352, LOC100288911, LOC100506639, LOC100507424, LOC100507516, LOC101060157, LOC101926960, LOC101929073, LOC101929645, LOC101929718, LOC143286, LOC145678, LOC158863, LOC400590, LOC728061, LOC729461, LOC731157,
LRIT1, LRRC55, LRRC8E, MAGEA1, MAGI1, MAP3K19, MBL2, MEP1A, MIAT, MIRLET7BHG, MLNR, MMP20, MMP26, MTBP, MUC16, NANOS1, NAV2-AS4, NCAPD2, NDST3, NELFB, NGF, NIFK, NPBWR2, NPHS1, NR3C1,
NTNG2, NUTM1, OBSCN, OR5L2, PAGE1, PCDHA9, PCDHB6, PCSK1, PGGT1B, PIEZO2, PIWIL4, PLA2G2A, PLAC1, PLEK2, PLEKHA1, PLXND1, POLR1HASP, PPP1R1B, PRAG1, PRAM1, PRDM16, PRF1, PRKAG3, PRKG1, PRNT,
PRR12, PSMD10, PTCD2, PTCH1, PTGDR2, PUS10, PYGM, RBFOX1, RCN2, RETREG3, RGS9, RNF39, RORC, RSPO3, RTL9, RUSC2, SCARF2, SCN7A, SERPINH1, SETD7, SEZ6L, SH3BP5-AS1, SHANK1, SHH, SHOX,
SLC14A2, SLC17A5, SLC1A7, SLC22A2, SLC24A1, SLC26A3, SLC31A2, SLC4A3, SLC68A1, SMG9, SNAI1, SNED1, SNORD13P1, SPACA6, STRN3, TAF1D, TAPT1, TBC1D2, TBR1, TBX5, TCP11, TEX28, TF, THSD7A, TLL1,
TMEM151B, TMEM178B, TMEM216, TMEM267, TMEM47, TNFRSF10C, TNRC18, TPTE, TRAPPC10, TRAPPC9, TRPA1, TRPC3, TRPC5, TSC22D4, TSPAN12, TTTY2, TUBGCP5, TXLNGY, UBQLN3, UGGT2, UNC93A, USF1, USP6, VEPH1, VSIG10,
VWA1, VWA5A, WFDC1, ZAP70, ZCCHC3, ZFR2, ZHX1, ZNF239, ZNF432, ZNF708, ZNF714, ZNF763, ZNRF3

Down-regulated or lower (312):
ABCG5, ACACB, ACKR5, ACP6, ADCK2, ADCY2, ADCYAP1R1, ADORA1, ADRB3, AKT3, ANAPC7, ANKRD34C, ANO3, AOC2, AP1M2, AP2S1, AP3B2, APC2, APMAP, AQP3, ARHGEF38, ASB4, ATF7IP2, ATP10D, BCAP29,
BICDL1, BLZF1, BRDT, C3, C4BPA, C5AR1, C8A, CACNA1S, CALCR, CALU, CAPN2, CASR, CBX3, CCDC121, CCDC85C, CCL18, CCL19, CCL20, CCNA1, CD68, CDC25B, CEP152, CFAP69, CHAT, CHRM2,
CLCF1, CLEC1B, CNMD, CREB5, CRISP1, CRISP3, CRY2, CS, DACH1, DCTN6, DHCR7, DHX8, DIRAS2, DIRC3, DIS3L, DKFZP761C1711, DKK1, DLG5, DNAH11, DNAH2, DNAI7, DNAJC5, DNASE2B, DRD1, DUOX1,
EDIL3, EEPD1, EPHB3, ERAL1, ERLIN2, EVPL, FAAH2, FAM110D, FAM168A, FANCL, FFAR1, FFAR2, FGF14-AS2, FKRP, FOCAD, FOXA1, FOXD1, GAB2, GABRB1, GABRB2, GABRG3, GALNT7, GALR1, GARS1, GDF1,
GP1BA, GPAT4, GPC1, GPN1, GPR22, GPR32, GPR34, GPR45, GPR50, GPX3, GRM7, GSKIP, GUCA1C, GUCY2C, H3C1, H4C2, HCG4B, HMX1, HOXC10, HSPA8, HSPB6, IGSF1, IMPG2, INF2, IQCE,
ITGAX, ITGB4, IVL, JAKMIP3, KANK2, KCND2, KCNJ4, KCNJ6, KCNQ4, KCNS1, KIAA0825, KIAA1671, KIFC2, KISS1, KLRD1, KRT36, KRT8P12, L1CAM, LDB2, LGALS13, LGR4, LINC00309, LINC01933, LOC100128175, LOC101927770,
LOC401052, MAEL, MAGEB2, MAP3K2, MAPK11, MAPT, MBL1P, METAP2, METTL25B, MME, MROH7, MSRA, MT1L, MT3, MTMR2, MYOD1, NCR1, NDE1, NDRG1, NGFR, NIPSNAP3B, NOVA2, NPHP1, NPPB, NPR3,
NTMT1, NXT2, NYX, OLA1, OLFM1, OPRD1, OR2H2, OR7E18P, OR8G1, P2RY2, PAFAH1B1, PDE6H, PEX2, PID1, PIGQ, PIK3CB, PIP, PIRT, PKD2, PLCH2, PNISR, POGLUT1, PPM1K, PPP1R15B, PPP2R3B,
PROX1, PRPH, PSG7, PTPRF, PXDN, QSOX1, RAB11FIP5, RAB32, RAD21, RADX, RBM18, RBM27, REL, RGS17, RGS22, RHBDD1, RHD, RIC8A, RIPK3, RIT2, RNFT1, ROR1, RPAP1, RTKN, SAP30BP,
SCN2B, SCNN1B, SDC1, SDC3, SEC24D, SELENOP, SEMA5B, SENP7, SERINC1, SERINC2, SERPIND1, SGK2, SH3GL2, SIGLEC1, SIGLEC8, SIGLEC9, SIRAL1, SIRT1, SKI, SLC16A2, SLC22A1, SLC22A14, SLC22A5, SLC24A3, SLC35F2,
SLC38A6, SLC4A8, SLC5A1, SLC6A16, SLC7A8, SLC9A8, SLCO5A1, SLFN12, SMCO4, SNORD13P2, SORBS3, SORCS2, SOX13, SP4, SPACA1, SPEF2, SPIRE1, SPTBN1, SRGAP1, SRPX, SS18L2, SSTR1, ST14, STXBP5L, SV2C,
TACSTD2, TANGO6, TCF19, TFF1, TGIF1, THAP12, THNSL2, TLR2, TMEM100, TMEM163, TMEM185B, TNFSF15, TOB1, TP53TG5, TRAF6, TRH, TRIM39, TRPV4, TSPAN3, TXNIP, UBXN2B, UFM1, ULK1, VEZT, VGLL1,
VIM, VKORC1L1, WDR13, XYLB, YIF1B, YKT6, ZFP64, ZMPSTE24, ZNF165, ZNF320, ZNF410, ZXDC

Study: GSE3598
